# ADCY7

Organism: Homo sapiens
Source: CM4AI KOLF21J CRISPRi Gene Perturbation Atlas, Harmonizome

Up-regulated genes (256):
TLR2 NANOGNB TAS2R42 COX6B2 KCNJ4 EGR3 ENDOU SLC36A4 ENTPD8 H3-7 DBH TBL3 GAD2 RBP1 KCNK7 SLC9C2 YY2 CYP4B1 FGF7 FGF18 TSPAN19 MAPK11 MSLN APOH SLC16A4
FGF9 DDN MIP RGCC CYP27B1 NMBR ZC3H11B SLC35D1 RETREG3 HHEX EMCN C20orf204 DDTL TBC1D26 C5orf46 MAGEA4 GPBAR1 PCDHGA11 ITPKB AQP8 VEGFD OLAH FGF12 MRC1 ZNF396
FPGT LDB2 CYP2E1 UCP3 SPATA31G1 TPPP TENM4 TPTE HSF5 SPNS3 ADRB1 SNTN RTP1 NECAB1 SHISAL2A KCNA5 CRYBA1 SGPP2 NHLH1 TMEM179 SSTR1 TRA2A TBXAS1 SLC6A3 NCAM1
SULT2B1 RP1 F2RL1 SLC22A11 TSSK4 GALR2 CHI3L2 OR52P1 SELL PROX2 SEPTIN10 CCM2 IL24 TPPP2 CLVS2 RTN4RL1 LOC124902436 BHLHE22 NTN5 LKAAEAR1 CD38 PSORS1C1 SLC26A9 CAGE1 S100A1
ATP6V1B2 TIMD4 RAB6A ABCA4 LAMP3 NOBOX ALOX12B EDN2 PRSS23 ASB9 MUSK IER5L CER1 SUPT7L CDKL5 SH2D1B TRIM63 TSHZ1 KLK15 GNRHR UPB1 CDCP2 PPP1R37 CHTF8 SACK1D
COXFA4L2 ATP13A5 NPIPA5 GNG14 CXorf58 HAPLN2 OTOF C15orf62 SLC38A8 SRGN MATCAP2 ALDH9A1 OR52A5 GPR132 DMRT1 XDH CATSPER1 NYX DNAJB13 PCDHA2 SPACDR TMEM88 TMPRSS12 STX5 SLC25A41
CCDC9B BTBD16 KCNE4 PLEKHG7 IL5RA WDR91 CHRNG ZC2HC1B ZMPSTE24 EDN1 NMUR1 ANKRD53 CBR4 CASP4 SAMD9 GOLGA8T PCDHGB5 ROPN1 LOC124900192 MESP1 FBXO47 PSD4 B3GNT4 PITPNC1 SH3TC1
TEX50 MCF2L WDR88 FANCM SPMIP10 TFEC GATD1 NPC1L1 RRAD PRSS22 MRLN SORL1 GOLGA8H DCK MAP2K6 DLG1 BDH2 FSD1 ADAM9 SCT LRRC74B ZNF593OS PRH2 NRAS ANKRD40CL
CSAG2 NKAIN2 CD164L2 PTGFR MYOCOS TRPC5OS P2RY13 GOLGA5 KLF2 SLC39A4 OPRL1 ATP6V0E1 BCL2A1 TMEM50A OPRK1 MYOZ2 TNFRSF12A CPB2 ASCL1 KCND1 ARMC12 CFAP43 MUC1 HLX CCDC34
PCDHGA2 ADGB SOST TBATA MAPDA PLAAT4 ALDH3B1 IFNL2 PLA2G4D ALOXE3 S100G KCNE1 SMYD3 MECR NFATC2IP TDRD6 KCNK2 KICS2 NKPD1 CD19 CACNG4 TCERG1L COMMD8 MYH6 FSAF1
H4C15 BHLHE40 MOBP LSMEM2 TMEM91 NLRP3
